Organism: Homo sapiens
Source: Enrichr library LINCS L1000 Chem Pert Consensus Sigs
Set type: genes differentially expressed after treatment with a drug or compound
Resource: https://maayanlab.cloud/sigcom-lincs/#/Download

Up-regulated or higher (248):
ABLIM1, ACOT9, ACSL5, ACTA2, ACTR10, ADAM28, ADAM8, ADGRG2, ADH1C, ADO, AGR2, AHNAK, AHNAK2, AKAP9, ALCAM, AMACR, ANXA1, ANXA4, ANXA6, APOD, APPBP2, ARHGAP29, ARL6IP5, ATP9A, AXL,
BPHL, CAB39, CALML5, CAPG, CAPN2, CAPNS1, CAVIN3, CCDC92, CCN1, CCN2, CD151, CD52, CD55, CD59, CD9, CEACAM5, CEACAM6, CEMIP, CEP68, CFD, CHMP3, CIRBP, CLEC3B, CLIC3, CPT1A,
CRIP1, CRIP2, CRYAB, CST1, CXCL14, CYB5R3, CYFIP1, DAAM1, DDAH2, DEFB1, DHRS7, DNAJB2, DPYSL2, DPYSL3, DRAM1, DSC3, DSG2, DSP, DST, DUSP3, DYNC1I2, DYNLT1, EAPP, EFEMP1, EFHD1,
EMP1, ERBB2, EZR, F3, FAM114A1, FAM13B, FHL1, FHL2, FILIP1L, FSTL1, GABARAPL2, GABRP, GALNT10, GOLGA8H, GPSM2, GSN, HBP1, HDAC6, HINT1, HMG20B, HOPX, HSPA1A, HSPA8, HSPB1, IFI27,
IL32, ILK, JUN, JUP, KLF2, KLF4, KLF6, KRT14, KRT17, KRT18, KRT23, KRT5, KRT6A, KRT6B, KRT7, KRT8, LAMC2, LGALS1, LIMS1, LPP, LTBP2, LXN, MB, MBOAT2, MEAK7,
MGP, MICAL2, MMP7, MT1E, MT1F, MT1H, MT1HL1, MT1X, MT2A, MTMR11, MVP, MXRA7, MYL6, NBR1, NEDD9, NMU, NNMT, NOTCH2, NOTCH2NLA, NT5E, ODAM, OPN3, OPTN, OXTR, PALLD,
PDCD4, PDLIM1, PERP, PEX11B, PGAP3, PHF20, PLAC8, PNMA1, POLD4, PPP2R5C, PRKCA, PRMT2, PSD3, PTGIS, PXDN, RABAC1, RAC1, RAMP1, RASSF2, RBFOX2, RBM8A, RELB, RHOA, RHOB, RHOC,
RNASE1, RPS4Y1, RRAS, S100A10, S100A14, S100A2, SAMD4A, SCGB2A2, SELENOW, SEMA3C, SERPINA3, SERPINB5, SERPINB6, SERPINE1, SFN, SFXN3, SH3BGRL, SH3BP4, SIPA1L1, SLC15A2, SLC25A24, SLC2A10, SLC75A1, SORBS1, SORBS2,
SORBS3, SPATA20, SPINK2, SPOCK1, SPON2, SRD5A1, SRI, ST6GALNAC2, STX7, SYNE2, TAGLN, TAGLN2, TBCB, TFF1, TFF3, TFPI, TGFB2, TGFBI, TIA1, TIMP3, TIPARP, TM2D1, TMBIM1, TMEM176A, TMEM176B,
TMEM50A, TNFAIP1, TNNT1, TPM1, TPM2, TRIM29, TRIM8, TRIO, TRIP6, TSC22D3, TSPAN1, TSPAN8, TSPO, TUBA1A, TUBB2A, TXNIP, VAMP8, WASHC3, WSB2, YBX3, YPEL5, ZBTB20, ZNF185

Down-regulated or lower (248):
ENO2 HK2 KCNK3 AKR1C2 RRAGD PTRH2 HMOX1 TMEM38B HILPDA NOL11 EEF1E1 SSR1 APOB NPY1R FKBP11 UCHL5 UBIAD1 PLIN2 ACP5 IMP4 BAG2 OXA1L DUSP2 TIPIN DDIT3
INA DKC1 RUNX1T1 MSH6 GPI FGA DHRS2 ADM TRH PAK1IP1 NAA15 GDF15 EED SHQ1 BNIP3 NOP2 IL6 COA4 SYNCRIP GLRX2 MEIS2 NSDHL ODC1 HERC5 DDX21
HERPUD1 CA9 FASN NUDT15 NOP16 DENND1A ABCB6 PLOD2 AKR1C3 S100A12 CYP4B1 BYSL DHCR7 DDX56 TFRC PAICS TFAM CDC25A ZNF331 CCDC86 SSBP2 LTF QPRT KCNJ2 EGR1
CYCS SFRP1 FCN1 DNMT1 IDE STC2 SLCO4A1 AGTR1 TMX2 RANBP1 NEU1 PTP4A1 RAD23B LRIG1 ELOA IL13RA2 KAZN AFP YRDC FEN1 RXYLT1 WAPL HMBS IFRD2 COL14A1
YME1L1 EPHX1 PELO DDX39A ENPP2 CD74 TFPI2 SDF2L1 NIP7 GPNMB POLR3K SQSTM1 NTS HSPA5 CEACAM8 GCLC COL15A1 ST3GAL5 NR4A2 SV2A GTPBP4 PRDX2 CCL20 PLPP3 CHST2
TFAP2C PPIB PDSS1 GNL3 VEGFA ABHD5 PPIF PFAS FGG NOLC1 NOL6 TWIST1 POLR1C SERPINA1 AKAP1 SPART MRPS2 MYH10 IMP3 STC1 CLPX CXADR EGFL6 TRIB3 CCNE1
ATAD2 GCH1 PGD TEX10 DBF4 FOSL1 CAMP RRS1 PSMD11 PRPF8 ETF1 STXBP6 PSMD12 NME1 PLP1 PRPF19 KIF5C CLGN CPB1 SLC6A8 NDUFAF4 NAMPT ABCG2 APOA2 NAV3
CLU RBM28 FAS TBPL1 DUSP6 MRTO4 HSPA9 NAT10 PSMC4 TUBG1 GJA1 CDC6 ESR1 EDNRB CTSC DNAJC12 JMJD6 MCM10 FGF2 IDH3A YAP1 MRPS30 ACLY GATA2 PRTN3
PSAT1 PLCXD1 GPM6B BTG3 GSPT1 CHI3L1 MMP8 ELANE FAM234B MRPS12 SRPRA GCLM SLC3A2 STIMATE LEF1 SRM PPAT WDR43 EREG RAB5IF C1QBP PDZRN3 PFN2 AKR1C1 UBAP2L
DUSP5 MAPKAPK3 XPOT LONP1 GRPEL1 ROBO1 SLC2A3 HYOU1 NRIP3 PEG3 GULP1 PIR PNP DCT HNRNPAB BCHE RFC3 RNF144A PAXIP1 MRPS16 RFC5 TMEM97 TSR1

Set: LB-42708
